Organism: Homo sapiens
Source: ChEA3 benchmark signatures
Content: genes that go up after a single transcription factor is knocked out, knocked down or overexpressed (GEO study)

Genes (308):
LAMB3, NCOA4, MYBL2, ERH, NUP43, SKP2, TOP2A, NRDC, PGK1, NDUFB5, FLNA, LASP1, RPSA, PSMA4, CSDE1, PAPSS1, YBX3, RPL13A, CD9, MRPL39, ENC1, RPS25, RPL28, RPS23, EMG1,
SETD3, LEMD3, ACAT2, UBA2, EIF3F, UQCR10, HDAC2, PSMC1, TXNRD1, TSPAN14, LCN2, SNX3, TPM1, RPS12, TMEM126B, RPL35, CDH3, NME1-NME2, RPL5, PEA15, RPS27, ADAM9, PFKP, ZNF207, TOMM34,
PPP1CC, GGCT, TMSB10, PNRC2, NHP2, CAPN2, RPS15A, ANXA2, ILF2, GNG10, PTPRO, RNPEP, MARCKS, RPS3A, RPL26, ACTN4, TGIF1, SDC4, NAA50, UGP2, CDK2AP1, SNRPD3, F3, TMEM43, TUBA1B,
RAN, NCAPD3, NCKAP1, ADM, AP2B1, PSMB4, COX4I1, SUMO1, PDCD10, MGP, PDIA3, PEPD, TMEM123, LMNB2, UBE2S, NME1, ODC1, HSPD1, GNG12, RNF187, LCP1, CREG1, ATP1B3, PDGFC, WNT5A,
ALPP, RNF11, CHPT1, RRM2, QSOX1, RPS11, RPL8, CCN1, EIF4A2, SH3BP5, LIMA1, ADI1, F2RL1, HSPA8, MIR1244-3, TUBB2A, MAPK9, TRAM1, CSRP1, CSNK2B, SINHCAF, CSE1L, ANXA8, XPOT, STRAP,
LAMP1, SNRPE, FBL, STK26, CTPS1, BCAS2, RPS5, SERINC1, CCNC, PPT1, TUBA4A, MAEA, CDH1, TTC19, ATIC, SNRNP200, BTF3, RPL41, HIF1A, TMSB4X, PSMB1, CTCF, MPRIP, FAU, PPIB,
PRC1, OAZ1, HNRNPA1P10, KCTD5, LAPTM4B, RCN1, COX6A1, HMGB1, HSP90B1, CAV1, CDH5, RPS21, ACTG1, ATP5PF, ATP6V1F, NBPF15, HNRNPA2B1, GSTO1, INHBA, SLC7A1, FMR1, MYL12B, LDHA, MAP2K1, EIF3H,
SEC61G, MAPRE1, SREK1, HSPA5, NAE1, RRAGA, CDCA3, ENO1, AKT3, UBL3, MAGEA12, RPS20, YWHAZ, ARPC5, VPS35, CSTB, TUFT1, ADAR, PTS, VDAC2, DROSHA, PEDS1-UBE2V1, TRAPPC4, EEF1A1P9, GCSHP5,
RPL36AL, CLIC1, SND1, PSMA5, PDHX, FLII, NR2F2, RBM7, FN1, ARHGAP5, NCK2, RPS26, PUF60, UBE2C, RPLP2, SLC7A5, RPL11, LAPTM4A, EIF6, EEF1A2, NUAK1, SOD1, RPS15, TGFBI, CDCA4,
RPL31, GLO1, COX17, RTN4, MAD2L1, RPL36, MAP1LC3B, MEST, HPRT1, CBFB, CD63, CIAO2B, CD24, MYH9, DSP, UBE2E1, ANP32B, TXN, PDLIM1, SCHIP1, HEG1, SPINT1, DDOST, UBE4A, TBCA,
PSMD2, CAPRIN1, CDC20, CAP1, HMGN1, RHOA, SNRPF, PKM, ZNF217, EIF4G2, RPS9, RPL27, IRAK1, RPL14, PXDN, CDKN1B, APP, FTH1P5, U2AF1, EIF4A3, TCEAL9, SMS, HLTF, RPS27A, TIMM8B,
LAMA5, BAMBI, RPL18AP3, TRIP13, P3H2, PACSIN2, TFRC, PSMD10, UBA52, RPL23A, DDX47, RPL36A, RIPOR1, PLSCR3, EIF3L, CYB5R3, NEDD8, TUBA1C, UQCRH, EDF1, TSPYL1, HNRNPA3, ENAH, ATP6V1E1, PFN1,
TRMT5, HSD17B1, ACAT1, EPCAM, C1QBP, THBS1, PRDX2, CXCL8

Experiment: FOXM1 KD HUMAN GSE2222 CREEDSID GENE 1733 UP
